Syncrip OE mouse GSE10535 sample 111
Mus musculus, Enrichr library Gene Perturbations from GEO

Study: GSE10535
Set type: genes differentially expressed after knockdown, knockout, mutation or overexpression of the named gene
Resource: http://www.ncbi.nlm.nih.gov/geo/

Up-regulated or higher (328):
S100a1, Slc14a1, Pkd1, Bub1b, Cryba1, BC026585, S100a4, Pcdhb9, E2f6, Sat1, Cspg5, Spidr, Rras, Btc, Rpe65, Gsdmcl2, Nwd2, Serping1, Clu, Abcc4, H3c2, Pdpn, Emp3, Spa17, Slc39a1,
Dbi, Pros1, Adcy8, Loxl3, Caprin2, Crlf2, Tmem176b, Bst2, Cisd3, Gadd45b, Agtpbp1, Edn2, Prune2, Calml4, Slc50a1, GM3601, Atp1a1, Il4, Fxyd1, H3c15, Galnt12, Rnase4, Aipl1, Gm6756, Fgf2,
Mknk1, Ing2, Ifitm1, Wdhd1, Tyrp1, Cryaa, Junb, Sdc4, Eif2s3y, Sec22c, Slc6a13, Hey2, Cryba4, Ahrr, Dync1li1, Mip, S100a16, Pon1, Dclk3, Padi2, Cd274, Vit, Mpv17l2, Rbp1, Anxa3,
Stab1, Pde6c, S1pr3, A2m, Crygn, Crybb3, Irf9, Tbc1d13, Chi3l1, Glo1, Cltrn, Atoh1, Adgrb1, Pygl, Taf5l, Slc7a5, Asb16, 2810032G03Rik, Bst1, Klhl29, Sulf1, Crygb, Pcolce, Lmo1, Mt2,
Csf1r, Sox30, Tnnt1, 2900024J01Rik, Lratd2, Tle2, Mfap1a, Dpysl3, Cd68, DXErtd242e, Cela1, Ifit3, D030051J21Rik, A430081F14RIK, Cd9, Ifitm2, 9130008F23Rik, S100a6, C77949, Crispld2, Sparc, AY702102, Gulo, Rgr, Ago2,
D930050J11, Rnase2a, Tnfrsf1a, 9530006C21Rik, Nme2, Ssbp4, Bcl3, Crybb2, Mertk, Mak, Bcl6, B2m, Lrrc2, Zfp92, Cd44, Cebpd, Gpsm3, Frs3os, Pet100, Islr, Serpina3n, Gpnmb, Stra6, Igsf11, Pmvk,
Cbr3, Klhl36, Lim2, Cotl1, Cfap251, Lad1, Pde3b, Selenop, Lcn2, Gnb3, Krtap11-1, H2-T11-ps, Olfm2, 4632432E15Rik, Mest, Mindy2, Pth1r, Npy4r, Ifi44, Cryga, C1qa, Gfap, LOC624295, Cryba2, Synm,
Cdt1, Slc4a2, Tmem176a, Gprin2, Ddx3y, Hspb1, Coq4, C77673, A730062M13Rik, Ly6a, Hcar2, Zfyve28, Crygd, Rtn4rl2, Klhl30, Arl2bp, Mgp, Tnnt2, Crygf, Adamts1, Ifit1, Adat2, Grifin, Rps16, Gm9895,
Nudt6, Slc26a7, Itgb8, H3c14, Snx25, 5830443J22Rik, Glycam1, Ctss, C3, Atf3, Mkrn2os, Ipo4, Nupr1, St3gal4, Htra1, Flvcr2, Hpse, Socs3, Mlc1, Osmr, Stat3, Cryab, Kcnj13, Plekhb1, C4b,
Gdpd3, Smpx, Meak7, Gm11772, Muc2, B230214O09Rik, Mlf1, Cfi, 2900052N01Rik, Zhx2, Cxcl13, Anxa1, Mfsd6l, Il33, Ifitm3, Fbxw22, Gja3, Stat1, Pbxip1, Poll, Rtkn2, Ptgds, Rwdd4a, Pdlim3, Cp,
Tnfrsf12a, Hspb6, Vps52, Vim, Limd1, Dyrk3, Lgals3bp, Dact1, Notch1, Hsd17b11, Acvr2b, BB211804, Lrit1, Cd24a, En2, Antxr2, Ttr, Xaf1, Slc16a8, Fra10ac1, Prtg, Tgm2, Cebpb, Mt1, Rgs11,
Plekhf1, Dct, AI835735, Tmem98, C1qc, Lsm14a, Bfsp1, Crybb1, Pmel, Gtf2e2, Pcdhb17, Lamtor5, Fabp5, Zfy2, Snx33, Mlana, Vwf, Jun, Rock2, Aym1, Col8a2, Pgam2, AA409261, Nudt21, Aldh1a7,
P3h3, GM16707, Myo10, Lrit2, Gbp3, 5033430J17RIK, Oasl2, Tmem181b-ps, Cnmd, Slc6a20a, Vat1l, Ccnb3, Parp16, Rfx2, Col9a2, Trf, Tuba1c, Crym, Ikbip, Rnf144b, Dcn, Wwtr1, Crygs, Rsph10b, C130070B15Rik,
Hmox1, 4933438B17Rik, C4bp-ps1

Down-regulated or lower (271):
Slc6a6, Slc30a6, LOC100503456, Gm13583, Dpf3, Gmfb, Hipk3, Nefm, Gabrb3, Vcl, Naf1, Tnfaip3, Nt5c2, Ccl27b, Fgf13, Vps35, Tmem170b, Dusp1, Pax6os1, 2310075K07Rik, Usp1, Abca5, Usp33, Nrip3, Hmgn5,
Taok3, Fbxo2, Coq10b, Camta2, Xiap, Col19a1, Fbxo11, Pdzph1, Zcchc7, Pcdhb6, Nptx1, Rab6b, A730034C02, Dr1, Dipk1a, Cnot6, Ankrd33b, Pkia, Glb1l3, Ppargc1a, 2900097C17RIK, Cdhr1, Zfp955b, Shoc2, Slc17a6,
Plekhf2, 1110006E14RIK, Ufl1, Lgi1, Fos, Egr1, Arhgap20, Cirbp, Plppr5, Rnf38, Rs1, Ano3, Pou4f2, 4921539E11Rik, Trpc1, Irx4, Insm1, D11Ertd80e, Zfp748, Strip2, Srsf10, 8030445P17Rik, Gm2223, Stag3, Ggps1,
Xrcc4, Fabp7, Opa1, Fxyd7, Chrnb1, Kpna3, 6820431F20Rik, Shisa4, Nhlh2, Chst9, Cacng3, Styx, Rnpc3, Abca4, Homez, Map1b, Kcnn2, Tug1, Snapc1, Pten, Mpc1, Sh3bgrl2, Thoc2, Tmem163, 2610005L07Rik,
Esrrb, Armh4, Bnip3, Kcne2, Fam3c, Krt12, H2-Q7, 3010001F23Rik, Kctd12, Tmem47, Trub1, Rad51, Slmap, Ube2d-ps, 9130022E09, Mir124-2hg, Serinc1, Taf15, LOC100503146, Dnajc5, Rnaseh2b, Ywhaz, Gm3373, Tmlhe, Xist,
Plgrkt, Abhd18, 4632427E13Rik, S1pr1, Diras2, Gng2, Sft2d3, LOC100040601, Cacna2d3, Tex30, Gm12758, Lynx1, Spdyaos, Ccl27al, Lhfpl3, Gabrg2, Stmn2, Rbpms, A930005C09Rik, Wdr17, Gm2897, Gucy2e, Kcnab2, Necab1, Opn1mw,
Gm1976, Ddit4, Lrpprc, Ccndbp1, Sp3, Gm20274, Prph2, Pfkfb2, Dscaml1, Mef2c, Lin7c, BC023969, Fem1b, Clta, Cerkl, Tmx4, LOC552908, Csrp3, Heatr5a, Glb1l2, Selenbp1, 2810002D19Rik, Cfap96, Sfi1, Slc9a7,
Magohb, Vma21, 5930436O19Rik, B930025B16Rik, LOC100505027, Pde4dip, Cep83os, Sh3gl2, Epm2aip1, BE949265, Slc18a2, Dleu7, Aff1, Hcls1, Wwp1, Stard4, Nefl, Rp1, Tgm3, Slc16a3, Ppp1r3g, Ppp2r3a, Hmbox1, Plcxd2, Zfp939,
AI506816, Ero1a, Scg5, Spc25, Sos2, 2310076G05Rik, 4732496C06Rik, Reep6, Arhgap24, Nme1, Tecta, Fam53b, 1810010K12Rik, Uhmk1, Ube4bos1, Ythdf3, Erdr1x, Spryd7, Catspere2, Kcnip4, Mlh1, Gpr135, 8430408J09Rik, Xlr3b, Kif4,
Kcnj14, Fndc1, 2010315B03Rik, Sh2d1a, Pop4, Slc4a7, Gm9958, Hif1a, C030014A21Rik, Oip5os1, 8030498B09Rik, Csde1, Col11a2, Ciart, Rab6a, Gabra3, Zfp2, Slc8a3, Rgs4, 1500015A07Rik, Kpna2, Pals1, Pja2, Atm, Stk35,
Cdk14, Azin1, Scamp1, Zfp467, Rbpms2, Fgf12, Sncg, Gnai1, Pdia5, Scn1a, Nr4a1, L3hypdh, Nrn1, Scn2a, Gm3579, Trim44, Slco1c1, Fam91a1, A930036K24Rik, Mtm1, Spata1
